# EPG-SKBR3

Organism: Homo sapiens
Source: Enrichr library LINCS L1000 Ligand Perturbations
Set type: genes differentially expressed after treatment with a ligand
Resource: https://clue.io/

Up-regulated or higher (162):
ABCG2, ABHD6, ADAM19, AGO2, AKAP12, AKR1B10, ALCAM, AMIGO2, ANOS1, AREG, ARID5B, ATF3, BACH1, BAG3, BHLHE40, BTG1, BTG2, BTG3, CASP10, CCN1, CCN2, CCND2, CD48, CD55, CEMIP,
CEMIP2, CHI3L1, CHN1, CMAHP, CNPY3, CORO1C, CRKL, CSGALNACT1, CSTA, CXADR, CYTH1, CYTIP, DCUN1D4, DDR1, DDX3Y, DFFB, DPP4, DSE, DUSP2, DUSP4, DUSP5, E2F2, EDN1, EGR1, EGR2,
EGR3, EIF1AY, EIF5, ELL2, ENC1, EPHA2, ERO1A, ETS2, F2RL1, FILIP1L, FOS, FOSB, GABPB1, GDF15, GLIPR1, GLRX, GPER1, GPR183, GSTZ1, HBEGF, HGF, HIC2, HOPX, IER2, IER3,
IGF2BP2, INHBA, INPP4B, IRS1, IRS2, JUNB, KDM5D, KIF5C, KLF6, KLK5, KRT17, KRT23, KRT6B, KYNU, LBH, LGALS8, LIF, LOC100505650, LPAR6, LYZ, MAFF, MAP3K5, MAP3K8, MCL1, MIR22HG,
MMP9, NCF2, NELL2, NFATC3, NR4A1, NR4A2, NR4A3, NUP98, ODC1, PDE4B, PDE4D, PHLDA2, PLAC8, PPIF, PPP1R15A, PPP2R2A, PTGS2, PWP1, QPCT, RAPGEF2, RGCC, RGS16, RGS2, RPL38, S100A2,
S100A8, SELL, SERPINB2, SERPINB3, SERPINB7, SERPINE1, SERTAD2, SHC1, SIK1, SLC11A2, SLC16A6, SLC1A4, SLC23A2, SLC2A1, SLC30A1, SLC7A11, SLCO4A1, SMAD3, SPEN, SPRR1A, TBX3, TFRC, THBS1, TIMP1, TIPARP,
TMEM41B, TMSB15A, TNFRSF10B, TRIB1, TXN, UCK2, VEGFA, VNN1, WNT5A, ZC3H12A, ZFP36, ZMAT3

Down-regulated or lower (148):
ABL1, ACTR2, ADCY1, ADD3, ADIRF, AGT, AK4, AOC1, ASAP2, ASPN, ATP6V0E2, B3GNT1, BEX1, BPHL, C1R, C1S, CALR, CD24, CDC42EP3, CENPU, CFB, CFD, COG2, COL6A2, CPVL,
CXCL12, CXCL14, DDAH2, DDHD2, DKK3, EBP, EHF, EID1, EIF1AX, EPHX1, EYA2, GALNT1, GALNT12, GAS1, GATM, GGPS1, GHR, GNAS, GNG11, GPC3, GPM6B, GPNMB, GPRC5B, H2BC5, HLTF,
HMG20B, HMGB2, HMOX1, HOXB7, HOXC6, IGFBP5, IGFBP6, IGHD, IGHM, IGKV1-5, IGLL1, IGLV2-23, IL17RB, KCTD12, KDELR3, KRT13, KRT19, LEFTY1, LGALS9, LTF, MAOA, MARCKS, MBTPS1, MDK, MFAP5,
MGP, MS4A6A, MUC1, MXRA5, MYB, NDUFS8, NEBL, NME3, NPDC1, NPRL2, NREP, NRIP1, NRN1, NSL1, PAPSS2, PCOLCE2, PDZD2, PECAM1, PEG10, PENK, PEX11A, PHYH, PIR, PLAAT3, PLAAT4,
PLAT, PLEKHB1, PLPBP, PODXL, PPP1R3C, PRKAR2B, PRUNE2, PSMB8, PTPRC, PTTG1, RAMP1, RASSF4, RGS4, RNASE4, SCD, SELENOP, SERPING1, SERPINI1, SFRP1, SGCE, SLC25A36, SMC1A, SORBS1, SPARC, SPINK1,
SPRED2, TAX1BP3, TES, TFPI2, THBS4, TMEM176B, TMT1A, TOM1L1, TOMM20, TPSAB1, TPSB2, TRAF5, TRIM24, TRIP6, TSPYL5, TST, TTC3, TUBB2B, VLDLR, WFS1, XBP1, ZNF652, ZW10
